Organism: Mus musculus
Source: Enrichr library HDSigDB Mouse 2021
Set type: gene signatures collected for Huntington's disease research
Resource: https://www.hdinhd.org/

Genes (523):
Abat, Abcc8, Ackr3, Adam11, Adam23, Adamts5, Adcy1, Adcy4, Adcy8, Adcyap1, Adgra2, Adgrb3, Adgrl3, Adm, Adora1, Adra1a, Adra1d, Adrb3, Agap2, Agrn, Ajuba, Alk, Amn, Ank1, Apbb1ip,
Aph1b, Appl2, Arhgap20, Arhgap6, Arhgap9, Arhgef19, Arhgef7, Asb2, Asic2, Avp, Avpr1a, Axin1, Baiap2, Baiap3, Bdnf, Bmp2, Bmp3, Bmp4, Bmp7, Bmp8a, Bmper, Bmpr1b, Brinp3, Btc, Btn1a1,
Cacna1a, Cacna1e, Calca, Calcr, Caly, Camk2b, Camk2n2, Card10, Cbln1, Cbln2, Cbln4, Cckbr, Ccl3, Ccne1, Ccr10, Cd300a, Cd300c, Cd38, Cd44, Cd70, Cd8a, Cdc42ep1, Cebpa, Celsr1, Chat,
Chn2, Chrd, Chrdl2, Chrm2, Chrm3, Chrna3, Cish, Cmtm8, Cnih3, Cntfr, Cntnap1, Cntnap2, Crabp1, Creg2, Crhbp, Crhr1, Crlf1, Crmp1, Csnk1d, Ctnnd2, Cxcl12, Cxcl14, Cxcl16, Cxcr4, Dab1,
Dact1, Dact2, Dcc, Dclk1, Dclk2, Dgke, Dgkg, Dgki, Dhh, Dkk1, Dkk2, Dlk1, Dll1, Dll3, Dll4, Dner, Dnm1, Drd4, Duoxa1, Dusp15, Dusp4, Dusp6, Dusp9, Ece2, Edn3,
Efna1, Efna3, Efnb1, Egfr, Eif6, Epas1, Epha10, Epha3, Epha4, Epha5, Ephb1, Ephb3, Erbb4, Erg, Esr1, Esrrg, Fbln5, Fcrlb, Ffar4, Fgf13, Fgf14, Fgf3, Fgf5, Fgf9, Fgfrl1,
Flrt2, Flt1, Flt3, Fmn2, Fstl4, Fzd1, Fzd10, Fzd2, Fzd7, Gabbr2, Gabra2, Gabra4, Gabra5, Gad1, Gad2, Gadd45b, Gadd45g, Galr1, Galr2, Gas6, Gch1, Gdf6, Gdf7, Gdnf, Ghsr,
Gipr, Gjb2, Gna14, Gnai1, Gnas, Gp1bb, Gpr101, Gpr12, Gpr137b, Gpr139, Gpr150, Gpr158, Gpr26, Gpr27, Gpr37, Gpr4, Gpr50, Gpr6, Gpr83, Gpr88, Gprc5c, Grb10, Grem1, Gria2, Grid1,
Grik1, Grik3, Grin2a, Grin2b, Grin2c, Grin2d, Grin3a, Grm1, Grm3, Grm7, Grp, Gucy1a1, Hap1, Hck, Hcrtr2, Hhat, Hhip, Homer3, Hrh3, Htr1b, Htr2c, Icam1, Icam4, Igfbp1, Igfbp3,
Igfbp5, Ihh, Il10ra, Il12rb2, Il17d, Il17rd, Il1rapl2, Il7, Inhbb, Inppl1, Insrr, Irs4, Itga11, Itga4, Itga8, Itpka, Itpkb, Itpr1, Jag1, Jag2, Kalrn, Kcna1, Kcnc4, Kcnh1, Kcnh3,
Kcnh5, Kcnk10, Kcnk3, Kcnma1, Kcnq3, Kcnq5, Kiss1r, Kl, Lama3, Large1, Lasp1, Lgr5, Lhb, Lif, Lox, Lrp1b, Lrp2, Ltbp2, Ltk, Mab21l1, Mab21l2, Map3k4, Mapk12, Mapk4, Mapk8ip2,
Mapkapk3, Matk, Mcc, Mmd2, Mpp2, Mtss1, Nav2, Ncam1, Neto1, Neurl2, Ngf, Ngfr, Nkd1, Nlk, Nos1, Npas1, Npas2, Npas3, Npbwr1, Nppc, Npr1, Npr3, Nptx1, Nptxr, Npy,
Npy1r, Nr2e1, Nr2f1, Nr2f2, Nr4a3, Nrg1, Nrg2, Nrg3, Nrgn, Nrp2, Nsg1, Ntf3, Ntn1, Ntn4, Ntng2, Ntrk1, Ntrk2, Ntrk3, Ntsr1, Nxph1, Nxph2, Nxph4, Oprd1, Otx2, Oxgr1,
P2rx2, P2ry2, Pak1, Pak5, Pak6, Pcdh8, Pcsk1, Pcsk1n, Pcsk2, Pcsk4, Pcsk5, Pcsk6, Pde10a, Pde1c, Pde3a, Pde3b, Pde4a, Pde4b, Pde4c, Pde4dip, Pdgfb, Pdgfra, Penk, Pgr, Phox2a,
Pik3r5, Pip5k1b, Pitpnm2, Pkdrej, Pkp1, Plaur, Plcb1, Plce1, Plcg2, Pld1, Pmp22, Ppara, Pparg, Ppm1e, Ppp1r13b, Ppp1r14c, Ppp1r16b, Ppp1r1b, Ppp4r1, Prex1, Prima1, Prkca, Prkcb, Prkch, Prkg1,
Prlhr, Prok2, Prom1, Ptch1, Ptgdr, Ptger2, Ptger3, Ptger4, Ptgfr, Pth2, Pthlh, Ptpn2, Ptpn3, Ptpra, Ptprt, Pycard, Qrfpr, Rab31, Rab40b, Rab6a, Rab9b, Rara, Rasa2, Rasd1, Rasgef1a,
Rasgrf1, Rasgrp1, Rasgrp2, Rasl10a, Rasl11a, Rassf1, Rassf5, Reep6, Ret, Rgl1, Rgs10, Rgs20, Rgs6, Rhob, Rin3, Ripk3, Ripk4, Robo3, Ror2, Rora, Rorb, Rps6ka6, Rrad, Rspo1, Rtn1,
Rtn4rl1, Rundc3b, Rxrg, Ryr2, Ryr3, S1pr1, S1pr5, Samd10, Samd11, Sarm1, Scarf2, Scn4b, Sctr, Sema4f, Sema6d, Septin5, Sfrp1, Sfrp4, Sgsm2, Sh3gl2, Shd, Shh, Sim1, Sim2, Sirpa,
Slc5a7, Slc6a1, Slc6a2, Slc6a4, Slc6a5, Slit2, Slitrk1, Slitrk2, Slitrk3, Slitrk5, Socs3, Sorcs2, Spg7, Sphk1, Srd5a2, Sstr1, Sstr2, Sstr4, Sstr5, Stk32b, Stmn2, Sult1a1, Tac1, Tacr1, Tacstd2,
Tafa2, Tafa4, Tgfa, Tgfb2, Thbd, Timp3, Tle3, Tlr2, Tnfrsf11a, Tnfrsf19, Tnfrsf8, Tnfrsf9, Tnfsf9, Tnik, Tnk1, Tradd, Trh, Trhde, Tslp, Tspan15, Tspoap1, Tymp, Ucn, Ulbp1, Unc119,
Unc5c, Vash1, Vgf, Vipr2, Vsig2, Wnk4, Wnt1, Wnt10a, Wnt10b, Wnt11, Wnt16, Wnt2, Wnt2b, Wnt3, Wnt3a, Wnt5a, Wnt5b, Wnt6, Wnt7a, Wnt9b, Xkr7, Yes1, Zic1

Gene set: Signaling Protein Genes Bound By Suz12 PMID16630818
Study: PMID:16630818
